Organism: Homo sapiens
Source: Harmonizome dataset Tahoe Therapeutics Tahoe 100M Perturbation Atlas
Set type: drug perturbation
Association: gene-drug perturbation associations by differential expression of gene following drug perturbation
Measurement: gene expression by RNA-seq

Increased expression (100):
FGFR2, GMDS, EMP1, CEMIP, LMO7, SPTBN1, KRT8, CTNNB1, NPSR1, MAML2, KRT18, FAT1, EZR, ANXA2, FLNB, ITGA6, SLC2A1, ANXA1, EHBP1, B2M, RNF213, CEACAM5, PTPRK, CALR, CDK6,
GPRC5A, MBNL2, AHR, ARHGAP32, LPP, TNIK, MBNL1, ASPH, ATXN1, MYH9, AGAP1, POTEF, ATF7IP2, SYNE2, HSD17B12, MACC1, PGK1, VMP1, POF1B, SLC38A2, FNDC3B, SIK3, MYOF, MCU, RALGAPA2,
BCL2L1, ATP1B1, CEACAM6, HUWE1, NEDD4L, TMC5, TJP1, AKAP13, RUNX1, PTPRN2, EEPD1, MYO1E, MTUS1, FRMD5, MACF1, COBL, ASAP2, PCSK5, TM4SF1, DOCK5, DSPP, TMSB4X, SPTAN1, EXOC4, DSG2,
GOLGB1, KLF5, PABPC1, APLP2, CUX1, DSTN, TCF12, CMIP, SLC7A11, PPP6R3, EPB41L1, ST14, DDX5, ACTG1, PRKCA, ATP1A4, TAF15, TMTC2, YWHAE, HSPA8, PLEC, YAP1, ITGA2, PATJ, MSI2

Decreased expression (100):
TMSB10, RPL35A, RPL23, AGR2, RPLP1, FTL, RPS19, HSPA5, S100A9, RPS6, HMGA1, PPDPF, RPL34, ACBD3, S100P, HSP90B1, SEC61G, RPS29, HMGB1, GARS1, RPL35, ATP5F1E, RPL28, RPS27, PFN1,
RPL18, RPL8, LOC112694756, RPL38, RPS21, RPL36, RRBP1, SEC22A, UQCRB, RAB2A, RPL12, PNISR, GSTP1, MDK, PDIA3, MAP3K13, KLHL24, PSMA7, CYB5R3, CDK2AP2, LY6E, RPS20, RPLP2, TPT1, UFM1,
ATP5MG, SELENOK, ASNS, RPL26, RPS14, FAM162A, COX4I1, RPL9, SPCS2, RPL17-C18orf32, RPL31, RPL37A, UFL1, RPL19, PRSS3, AFTPH, RBPJ, VIM, ROMO1, ATP5MK, SEPTIN7, RPL36AL, SEC62, SSR3, PPIB,
SELENOS, RPL11, COXFA4, RPS27A, MYL12B, NDUFA1, PNRC1, RPS25, UQCRQ, ZRANB2, CST3, RPS17, KLHL20, RPS15, GGNBP2, HMGXB4, NOL7, GUK1, RNF19A, COX6C, SSR4, COX17, TAX1BP1, GAPDH, RPS27L

Gene list: Methylthiouracil_KATO III
Methylthiouracil perturbation in KATO III cell line (Tahoe Therapeutics)
